Organism: Homo sapiens
Source: Harmonizome dataset CMAP Signatures of Differentially Expressed Genes for Small Molecules
Set type: small molecule perturbation
Association: gene-small molecule associations by differential expression of gene following small molecule perturbation
Measurement: gene expression by microarray

Increased expression (99):
IL27RA, MTA2, MRTFB, APP, BMPR2, STAG3L4, SPP1, MCM3AP, RNGTT, KLF3, BTG2, RNF6, KRAS, MAN1A1, NF2, SNCA, CDO1, FUS, E2F5, DYNC2H1, MCL1, TYRO3, TLN2, BIN1, HNRNPH1,
GPR21, TRIM25, PCDHGA10, GTF2I, ZNF215, CNTNAP2, DHX9, IFT70A, HNRNPU, ZBTB20, RHOH, MTAP, GTPBP1, MRC2, DBT, ARHGAP1, LRP6, HYAL2, SH3GLB2, IFITM1, RAB35, ACOX1, DGCR2, P2RY1, RAC3,
PRB1, PIP, SLC4A7, FBXO22, PRR5, GPR22, DNAJB12, NFE2L3, MAPK14, SHMT1, MAPK8, GSN, ZNF280B, HIF1AN, MCOLN1, FRMD8, RBFOX2, ATP9B, TRIM23, NCKAP1L, BEST1, ATP2A3, RUNX1, EMP1, ZKSCAN8,
GK3, SLC7A2, UTP18, RRP1B, CRKL, SLC16A3, FLVCR2, NFKBIL1, GPX2, USP53, SCARB2, HDGFL3, TAF13, SKP2, G3BP1, CAPN9, TFDP2, PDE3B, GALC, SMAD5, SLC23A2, TNFRSF12A, CSNK1E, BMP7

Decreased expression (95):
ADAM2, ADGRE3, ANKRD2, AP5S1, APOC4, BBOF1, BPHL, BTNL3, CABP2, CASP5, CDHR2, CELP, CFAP45, CHPF, CILK1, CNGB3, COLQ, COX6A2, CRELD1, CRISPLD2, CRYGC, CTC1, CYP7B1, DPY19L2P2, DPYS,
DZANK1, EPN1, EXD3, EYA3, FAM163A, FAM222B, FLT4, FOXD2, GABRB2, GABRR2, GIPR, GPR68, GRPR, GSN-AS1, H3C8, HOXB9, IFIT2, IFNA17, IGKV3-20, IGLL3P, IL1RAPL2, IRF2BP1, ITGA10, JAM3, KLRG1,
LAX1, LIN7B, LOC100287590, ME3, MGP, MTARC1, MTMR12, MYH15, MYO1E, MYOZ3, NDE1, NIPAL2, NRAP, NSUN6, PADI1, PAQR6, PBOV1, PCDH12, PIK3R2, PIM1, PMEL, PMFBP1, PRDM12, PRO2964, PRR7,
PTGIR, RHBDF1, SCN10A, SLC5A2, SLC5A5, SLC9A3, SLCO1B1, SMPD2, SPACA9, SPEF1, STMN4, SULT1B1, TMEM212, TNFRSF17, TNFRSF8, TNNT1, TRPV6, TSC22D4, VWA1, ZNF219

Set: merbromin-2577
